Gene set: MDH2
Species: Homo sapiens
Database: Harmonizome dataset LINCS L1000 CMAP CRISPR Knockout Consensus Signatures
Description: malate dehydrogenase 2, NAD (mitochondrial). Malate dehydrogenase catalyzes the reversible oxidation of malate to oxaloacetate, utilizing the NAD/NADH cofactor system in the citric acid cycle. The protein encoded by this gene is localized to the mitochondria and may play pivotal roles in the malate-aspartate shuttle that operates in the metabolic coordination between cytosol and mitochondria. Several transcript variants encoding different isoforms have been found for this gene. [provided by RefSeq, Sep 2013] (NCBI Entrez Gene Database, 4191)
Link: https://ncbi.nlm.nih.gov/gene/4191
Set type: gene perturbation
Association: gene-gene associations by differential expression of gene A following perturbation of gene B
Measurement: gene expression by L1000 assay

Increased expression (248):
RPS4Y1, KDM5D, TMEM176B, LEF1, EIF1AY, LUM, SCGB2A2, CHAC1, CXCL14, ADM, JCHAIN, EPCAM, TNFRSF21, NPY1R, H2BC5, ALCAM, MRPS30, POSTN, CPB1, CXCL12, NRN1, BEX1, DDX3Y, ZFC3H1, H2BC12,
OPN3, SERPINA1, HMGCS1, FOLR1, CXCL2, MAGEA3, CMAHP, TUBB2B, PLK2, CHST2, TFF3, VAMP1, TTC39A, TMEM158, RSRP1, H2AC6, ASS1, SCGB1D2, NEFM, CRIP1, KRAS, CALCA, ATP8A1, TMEM176A, KRT14,
FGG, S100A10, MAFB, RET, HTATIP2, ARL4A, CD36, DSP, DPYSL2, PLAAT3, SELENOP, SELENBP1, RNASE6, INHBA, OXTR, RGCC, PCDH9, HLA-DPA1, PAK1, MMP1, CEBPA, DNAJC12, FTH1, LBH, THAP9-AS1,
OXA1L, POLG2, TRAPPC3, C4BPA, PCCA, EPS8, METAP2, ITPRID2, ZNF589, ARMCX6, GSE1, ADD2, TFF1, NOTCH2NLA, SFTPB, DAXX, CEBPB, AGTR1, MARCKSL1, CRABP1, KRT15, PLIN2, ELF5, TRIM36, INHBB,
SPINK5, CCL18, NRIP3, KCMF1, HOXC10, TPBG, ENO2, SFTPD, NOTCH2, CXCR4, SLC35G2, MXRA5, POU2AF1, MACIR, AREG, FOXE1, RND3, TIPARP, IER5, PTGER4, ITGBL1, SEMA5A, HECA, CRABP2, PCDH8,
FZD1, EHD3, RAB6A, STC2, USP7, SMYD2, EFNA1, LOC283683, LRRC8D, PCK2, ATP8B1, UCP2, SH3BGRL3, CD302, CLIC2, G3BP1, ARID4B, GRSF1, COL3A1, CTNND1, ARL8B, SPATA20, PSMF1, THY1, EIF5B,
ELAPOR1, ANO1, PELI1, GPNMB, HLA-DQA1, FKBP11, INTS13, ZNF266, BRD2, ARGLU1, NFKB2, EIF3M, ST6GALNAC2, PCSK1, STK26, KCNS3, TARDBP, CYP27B1, GNL2, AHNAK, ARHGAP44, ESD, WEE1, REEP1, PIEZO1,
FEM1B, RDH14, CHORDC1, ZBTB11, ALDH5A1, NAXD, ACTMAP, GUSBP3, IFI30, PODXL, OGT, CEMIP2, NETO2, FMO2, IGFBP5, NAP1L2, FIG4, CCDC92, TAGLN2, FAM111A, CCL13, FOXJ3, PLEKHM1, DYNC1LI1, MAPKAPK5-AS1,
RREB1, KDM3A, FLRT3, CACNA2D2, DCN, CREG1, H2BC9, CST1, FNBP1L, INTS6, TAX1BP3, KCNAB2, DACH1, SAV1, CFDP1, KRT19, CD1E, FGL2, JMJD1C, SLCO2A1, LONP2, FUBP1, CERS6, NUP43, OSBPL8,
TTTY15, RRAS2, HOXC6, ALDH8A1, PWP1, MGAT2, MEAF6, KCNJ16, MCOLN1, FAM13A, CHMP4A, C3orf52, TG, DNASE1L3, CCT2, STC1, ACADVL, RBM34, NKX2-1, LEPR, AKIRIN1, TP53I3, SERTAD2

Decreased expression (250):
BAMBI, LAPTM4B, S100P, DLK1, PTGIS, DES, PLA2G2A, MTUS1, LCN2, MYBPC1, FBN2, HTRA1, FIS1, ACTG2, ALDH1A3, COQ8A, FAM107A, TNNT1, COL5A1, ARPP19, ARNT2, CILP, STOM, MANSC1, ARPC1B,
SVIL, CAV2, ATP5MF, IFI44L, SYNM, NBL1, ITM2C, AP1S1, GOLM1, TYMS, ARPC1A, GAPDH, CNPY3, TRRAP, CALD1, GNB2, IDH2, SCRG1, NQO1, TGFBR2, PCNA, OLFM4, PDAP1, DLD, ABLIM1,
SLC2A5, IFIT1, CRISP3, CLC, MCM7, TPM4, ABCG2, PLN, BAX, SORBS1, PTP4A3, PPP1R3C, ALOX5AP, NIBAN1, AXL, HERC5, SRGN, AKR1B10, FGFR3, MEIS2, NDUFB2, ANXA3, TGM2, ALDH1A1, RASSF2,
EFEMP1, PHGDH, ATP1A2, NPY, CHCHD2, COPS6, SRC, TPM2, SFRP1, LGALS1, BIN1, MGAM, BCHE, ANPEP, RAB31, PAXIP1, RSAD2, TNS3, THBS4, GNG11, LOXL2, NUP205, S100A2, CSTA, ABHD6,
TFPI2, VWF, BACE2, MX1, SLC44A4, PECR, FERMT2, CSF2RB, WWTR1, CA2, PDLIM3, ABCC4, DEFA4, GSN, SELENOW, PLXNB1, CLEC5A, CLEC2B, GATM, CEACAM6, TNFSF10, LDB3, NPAS2, FHL1, ITGAE,
MYL1, LRIG1, WFDC1, TCF21, PBX1, PRMT1, HBB, NKX3-1, ELN, IFITM3, ADAM10, PYGM, IFI6, LGALS13, RTN2, FLNA, F2RL1, SORL1, GFAP, CUX1, FXYD1, SLC25A13, OPHN1, CCNA2, ZNF423,
MDH2, HUWE1, SMTN, TRAM1, CAB39, MCAM, CAV1, MMP9, PITX1, BST2, ITPKB, CD320, F3, NACC2, SCD5, FABP5, COX7B, MUC16, GBP1, RPS6KA1, PRG2, CORO1A, TGFB2, IFIT3, DHRS3,
NCAPG2, SMC1A, MATN2, UQCR11, SLN, SDF4, LGALS3BP, SCARB2, PDIA4, GPM6A, IMPA2, DNAJA3, SPAG6, TGFB1, AHNAK2, IKBKE, ZKSCAN1, GABRE, CDKN2A, SHC1, BAG2, PTPRZ1, MEIS1, GRB7, TSPAN12,
PSMB9, UBE3C, KIF5C, HELLS, U2AF1, EPHX1, SGCE, MB, ADCY2, CNN1, PTGDS, MELK, UGCG, PLP1, EMX2, TCAF1, UPP1, MXRA7, BSG, DOCK10, JAM3, TGFB1I1, TMEM248, NYNRIN, OGN,
NRCAM, GNG12, PDLIM7, BAZ1B, HHEX, KCNMB1, CHKB, CKM, SFN, BLTP2, C3AR1, HLA-DMB, ACTN1, FLNC, TPM3, C1R, MYOT, CSGALNACT1, SAMSN1, FEZ1, CD74, PUDP, CYTL1, GAREM1, FLNB
